Organism: Rattus norvegicus
Source: Enrichr library TG GATES 2020
Set type: genes differentially expressed in rat or human cells and tissues after a compound
Resource: https://toxico.nibiohn.go.jp/english/

Genes (164):
Hbb-b1, Sema3c, LOC290071, NAT8F6, LOC100911506, Mcpt1, Rbm39, LOC100912167, Timm10b, Corin, S100a9, Vav2, LOC100911030, Mgll, Cndp2, Ctse, ALDR5, Cers6, Ssx2ip, Klf6, Zdhhc2, Retreg1, Meox2, Mtmr7, Cd14,
Enc1, Bcl3, Fbxo27, Cyp4a8, Pira2, Stac3, Elapor1, Cidea, Slc22a23, Bbs2, Slco1a4, METTL7A1, Acat2, Tifa, Gria3, Gstm4, R3hdm2, Fcna, Alox15, Hsd17b6, Abcb1a, Art2b, Lgsn, App, Apobec1,
Amacr, Mmgt1, Cyp3a23-3a1, Ugt2b1, Wipi1, Fads3, LOC100912031, Nfatc1, Mafb, Mpg, LOC134484068, Gsr, Slc16a10, Sds, Gstm3, Rbl1, Vnn1, Gbp7, Lox, Dab1, Ccdc167, Cldn10, Cpa3, Bkgd, Rps24,
Slco1a6, Prim1, Nceh1, Acsl3, Msra, Por, Zdhhc23, Ildr2, Slc16a6, Gzma, Cyp8b1, Mknk2, Abcc3, Ccl5, LOC102546766, Opn3, C2h4orf46, Il33, Gabarapl1, Sqle, Dixdc1, Fkbp11, Mcf2l, Gsta4, Gstm2, Aldh1b1,
Snrnp48, St6galnac4, LOC102555400, Adgrg2, Epb41, Ugt2b34l1, Kmo, Cxcl9, Tmem82, Stbd1, Tex2, Cyp1a1, Reep6, Crem, RGD1559600, Epcam, Gadd45b, Gsta3, Ahsp, Acsl5, Cyfip2, Raph1, Pex11a, Alas2, Slc22a8,
Aldh1a1, Lpl, Ugt2a1, Clec4f, Sri, Scd, Abcg5, Kcnk5, Tnfaip3, Pdxkl1, Rgs5, Dact2, Magee1, Mnd1, Fzd1, Pnisr, Snx10, Homer1, Sgpl1, Dock11, Pabpn1, Got1, Ca3, P2ry2, Manba,
Ier2, Akr7a3, Lbp, Msmo1, Arpp19, Slc6a6, Gne, Abca8a, Ephx1, Gnai3, Abcg8, Tmem97, Ugt2b34

Gene list: 7d HYZ
